# SDC2

Organism: Homo sapiens
Source: Harmonizome dataset LINCS L1000 CMAP CRISPR Knockout Consensus Signatures
Set type: gene perturbation
Association: gene-gene associations by differential expression of gene A following perturbation of gene B
Measurement: gene expression by L1000 assay

syndecan 2. The protein encoded by this gene is a transmembrane (type I) heparan sulfate proteoglycan and is a member of the syndecan proteoglycan family. The syndecans mediate cell binding, cell signaling, and cytoskeletal organization and syndecan receptors are required for internalization of the HIV-1 tat protein. The syndecan-2 protein functions as an integral membrane protein and participates in cell proliferation, cell migration and cell-matrix interactions via its receptor for extracellular matrix proteins. Altered syndecan-2 expression has been detected in several different tumor types. [provided by RefSeq, Jul 2008] (NCBI Entrez Gene Database, 6383)

Increased expression (249):
PPARG, FABP4, MECOM, PLCB1, HBB, CHRDL1, TJP2, NELL2, SRGN, NEFH, RPS6KA2, TGM2, PIR, SOX17, SMARCA1, WFDC2, MAL, LAMP3, NTS, FASN, PUF60, GNAS, PDZK1, PRAME, TCN1,
CD40, ENPP2, TACSTD2, COL4A5, KIT, MAGEA3, SLC16A5, TADA2A, SLC25A14, MTARC1, FADS1, UCP2, FGFR3, NCAPD3, HSD17B4, NINL, F13A1, ACSL1, PRKCA, ASRGL1, HSP90B1, TMSB15A, BTBD3, MDFIC, G0S2,
MDK, HERC5, SNCA, SPA17, KIF20A, GRB7, HS3ST1, CCR7, TNS1, CD200, PSIP1, NID1, ARID4A, LAMP5, NETO2, TMX4, NEBL, MAOA, HOXB7, KRT13, MLPH, MARCKSL1, DNAAF11, CADPS2, TFDP1,
CLGN, TNFSF10, LAMA5, HMG20B, SORBS1, XPO7, FABP6, SCD, LIG1, MCF2L, SLC6A8, LAPTM4B, COL18A1, VLDLR, MYO5C, SPINT2, CENPF, DNMT3A, ADGRL2, GRB14, HNRNPA1, KCNJ16, CDH6, FZD6, SPINK5,
PBX1, ATXN1, FHOD3, LXN, MGLL, CFH, GCHFR, PSD3, LAMC1, TIMELESS, ENPP4, SYNE2, CCNG1, GOLGA8H, MLF1, PPFIBP2, CACNA2D3, MUC16, ANOS1, PAN2, GYG2, ST3GAL6, HSDL2, PLLP, SOX13,
ALDH3A1, CTSZ, SLC47A1, TCIM, OCRL, HOXB2, MBD1, SMC1A, ASF1B, FZD10, SPAG5, MEIS1, CFD, NDN, ASAP1, HPGD, GRAMD1C, FLRT3, TPR, PIP4K2A, ECPAS, RTN1, AQP3, SPRY4, SLC4A4,
ARHGEF12, GOLM1, SYNE3, CD93, FA2H, HOXB6, AMH, SMC2, HSPA12A, XRCC5, FOXM1, CETN2, CHFR, PTCH1, ALOX5, FAM13A, KLHL2, BMP7, SLC2A4RG, ABCC4, GATM, TNC, PSAT1, AKR1C2, NQO2,
SCNN1A, MTARC2, CSGALNACT1, PLCL1, HOOK2, KIF14, MPZL2, TBC1D9, CEP15, LY6D, MMD, IFI16, RUNX3, GOLGB1, BRD8, ESYT1, PRKDC, RGS5, NELL1, TPBG, HYOU1, PRDX2, MYH11, PLTP, RPS6KC1,
PIP4K2B, AKT1, XPC, MPPED2, MAP2K6, SEPTIN10, PNMA1, HMGN3, PODXL, PLEK, GAD1, DMXL1, SPG11, VCAN, LRRN3, CYP4B1, BCLAF1, CFI, NUSAP1, PPP2R3A, GREB1, GPC4, RPS4Y1, SERPINB3, SERPINB6,
IDH1, MX2, IARS1, EFHC1, LAMA4, WFS1, DHRS9, HDAC6, AOC3, TPPP3, MCCC2, HEY1, DCHS1, SLC1A1, TMEM109, MYBL2, MBOAT7, PTBP1, RUSC1, ADIPOQ, FZD5, PAIP2B, ACAT2, AGTPBP1

Decreased expression (249):
GAPDH, TIMM22, DNAJA3, CHI3L1, JMJD6, WSB1, MMP9, CRYAB, CCL20, SOX9, IKBKE, MAP7, HTRA1, SFRP4, IL32, VNN1, SERPINB2, IFI6, GATA6, MXRA7, NUPR1, H1-2, PI3, C1S, TNNT1,
EFHD1, SPINK2, SOD2, CTSD, EIF2S3, LGALS4, WT1, MRPS16, H2BC5, LCN2, CTNND1, BIK, PEG10, SCRG1, RND3, UGT2B17, TPD52, WASL, IL18, SLC38A1, FTH1, POLG2, ZNF91, GABRP, LGALS3,
TXNIP, NEAT1, SLC26A3, CLCA1, ADM, BTG1, CHPT1, NUP58, H2AC8, SAT1, PLAAT4, CXCL11, CLDN7, EIF5A, GLUL, TSC22D2, S100A8, STC2, S100A14, CHIC2, MAFB, GALNT1, CD9, ENPP1, TNFRSF12A,
ACTA1, AKR1B10, SNAI2, RARRES1, PADI2, LY96, KLK5, ELOB, IFITM1, LYRM4, NFAT5, PHLDA2, C1R, CITED2, MAP1LC3B, GPNMB, CHI3L2, CEBPB, GLS, ADAMDEC1, H2BC9, SPINK4, ATF3, KRT14, GBP1,
ATP6V1F, MMP3, CLU, SLC2A6, UGT2B15, SLC35D1, MYH3, KLF6, ZG16, CGRRF1, SLN, HSPA1A, CHORDC1, MUC2, LUM, CCNA2, PTPRCAP, TMEM158, ZNHIT1, ANKRD10, GUSBP3, PID1, MTERF3, PTP4A1, KLHL41,
NPIPB3, NIP7, PDE4DIP, KRT23, CXCL13, MT1X, ENC1, IER5, NPC2, KRT81, PIGR, TOB2, POLR2J2, AMIGO2, SCAF4, TPST2, MFGE8, AREG, GJA1, TUBB2A, GEM, CLIC3, MT1E, RPL29, THBS2,
AKR7A2, LITAF, OAT, AZGP1, ARMCX3, CHRNA9, ZFP36L2, TMEM50B, TM9SF3, RRAGC, HMOX1, BAMBI, CHEK2, CKS2, HDAC9, MRPL57, MMP7, THBS1, CMAHP, MYBPC1, H2AC6, ART3, GHITM, FABP7, COMP,
GATC, MS4A12, SULF1, MRTO4, ZNF593, SMPDL3A, TSPAN31, SRSF10, RIOK3, PDLIM5, DUSP5, AIRIM, H2BC12, AK1, CXCL10, MSL2, RALA, LDAF1, SOWAHC, KCNE4, PAM16, SMURF2, UQCR11, MZB1, IPO13,
CEACAM7, NOL3, P2RX5, GTF2H2B, PLK2, PTGER4, IGFBP5, CEACAM6, PTK7, EDEM3, CDH17, CEPT1, WTAP, ID3, SLC46A3, TBCC, SATB2, PDZK1IP1, C1QA, SLC16A1, IGLL1, MMP12, PKP2, NOP10, CADM1,
SAMD4A, SGCB, SNX3, MYL1, ECM1, NAMPT, BLNK, RTN2, MYB, ITGA8, TACC1, MAX, ZNF271P, RNF125, EIF2AK3, CYB5R1, RAB14, NRCAM, ZBED2, QRSL1, CRABP2, RSL1D1, SIRT3, OSER1

Link: https://ncbi.nlm.nih.gov/gene/6383
